Gene list: LJP008 HT29 24H-rocilinostat-3.33
Species: Homo sapiens
Database: Enrichr library LINCS L1000 Chem Pert
Set type: genes differentially expressed after treatment with a drug or compound
Resource: https://clue.io/

Up-regulated or higher (32):
ARMCX1, CEACAM5, CP, CPM, FGFR2, FOXO3, FOXO4, GLRX, GULP1, HSPB1, IDS, IGF2BP3, JAG1, MACF1, MUC4, MXRA7, NIPSNAP1, NNMT, NPIPB3, PRUNE2, S100A2, S100A7, SCGB2A1, SCNN1A, SH3BGRL,
SLC24A3, SPINK1, TFPI2, TSPAN31, TUBB2A, VDAC1, WDTC1

Down-regulated or lower (28):
ABAT, ALDH1A3, AZGP1, CEP15, CLGN, COL9A3, COTL1, CSGALNACT1, CXCL11, DLC1, FMO1, GABBR2, HSP90AA1, HSPD1, IFRD2, KANK1, KCTD12, NKX3-1, PLPPR1, POSTN, PPIF, PTPN7, RGS2, SIK1, SLC5A6,
SNX10, SRGN, SULF1
